LJP008 A549 24H-belinostat-0.37
Homo sapiens, Enrichr library LINCS L1000 Chem Pert

Set type: genes differentially expressed after treatment with a drug or compound
Resource: https://clue.io/

Up-regulated or higher (50):
ATP6V1A, BNIP3L, BST2, C6orf62, CCNG2, CD24, CD36, CD55, CITED2, CLTB, CTNNAL1, CYFIP2, DAAM1, FAM117A, FCER1A, FN1, FOXO4, GM2A, GNS, GPX3, HEBP1, HK1, IFI27, IFNGR1, IGF2R,
ITPR1, LYZ, MAN2B1, NDRG1, NFIL3, NRIP1, ORMDL2, PBXIP1, PEG3, PLA2G15, PLIN2, SELENOP, SERPINA5, SH3BGRL3, SLC1A1, SLC2A1, SNN, SST, TFPI, TIMP3, TNFRSF11B, TXNIP, UBE2L6, VAT1, WDTC1

Down-regulated or lower (50):
- ADI1 (acireductone dioxygenase 1)
- ALDH5A1 (aldehyde dehydrogenase 5 family member A1)
- ATF5 (activating transcription factor 5)
- CADPS2 (calcium dependent secretion activator 2)
- CCL2 (C-C motif chemokine ligand 2)
- CTPS1 (CTP synthase 1)
- CXCL10 (C-X-C motif chemokine ligand 10)
- CXCL5 (C-X-C motif chemokine ligand 5)
- CXCL9 (C-X-C motif chemokine ligand 9)
- ECPAS (Ecm29 proteasome adaptor and scaffold)
- GALNT12 (polypeptide N-acetylgalactosaminyltransferase 12)
- GALNT7 (polypeptide N-acetylgalactosaminyltransferase 7)
- GNAS (GNAS complex locus)
- HDDC2 (HD domain containing 2)
- HOXB7 (homeobox B7)
- IGL (immunoglobulin lambda locus)
- LMNB1 (lamin B1)
- MAGEA12 (MAGE family member A12)
- MAGEA3 (MAGE family member A3)
- MAGEA6 (MAGE family member A6)
- MCM5 (minichromosome maintenance complex component 5)
- MSRA (methionine sulfoxide reductase A)
- NIBAN1 (niban apoptosis regulator 1)
- NMI (N-myc and STAT interactor)
- PDE4A (phosphodiesterase 4A)
- PHF11 (PHD finger protein 11)
- PHKA1 (phosphorylase kinase regulatory subunit alpha 1)
- PLBD1 (phospholipase B domain containing 1)
- PRAME (PRAME nuclear receptor transcriptional regulator)
- PTPN3 (protein tyrosine phosphatase non-receptor type 3)
- RAD23B (RAD23 nucleotide excision repair protein B)
- RBM3 (RNA binding motif protein 3)
- RCN1 (reticulocalbin 1)
- RPIA (ribose 5-phosphate isomerase A)
- RPL39L (ribosomal protein L39 like)
- RUFY3 (RUN and FYVE domain containing 3)
- RXYLT1 (ribitol xylosyltransferase 1)
- SATB2 (SATB homeobox 2)
- SENP6 (SUMO specific peptidase 6)
- SET (SET nuclear proto-oncogene)
- SLC25A13 (solute carrier family 25 member 13)
- SLC4A4 (solute carrier family 4 member 4)
- SLCO1B3 (solute carrier organic anion transporter family member 1B3)
- SPAG7 (sperm associated antigen 7)
- SPR (sepiapterin reductase)
- SRSF7 (serine and arginine rich splicing factor 7)
- STEAP1 (STEAP family member 1)
- TFDP1 (transcription factor Dp-1)
- TMF1 (TATA element modulatory factor 1)
- TP53 (tumor protein p53)
